Organism: Homo sapiens
Source: Enrichr library LINCS L1000 Chem Pert
Set type: genes differentially expressed after treatment with a drug or compound
Resource: https://clue.io/

Up-regulated or higher (2):
BAHD1, NOS3

Down-regulated or lower (4):
- ARL6IP4 (ARF like GTPase 6 interacting protein 4)
- ATXN10 (ataxin 10)
- HTR2C (5-hydroxytryptamine receptor 2C)
- HTR3A (5-hydroxytryptamine receptor 3A)

Gene list: CPC020 PC3 6H-metaproterenol-10.0
